Screen: Cell-essential genes in HT-55
Species: Homo sapiens
Database: BioGRID ORCS
Description: To identify gene hits at an FDR < 0.05, ORCS estimated FDRs for the CERES Avana dataset using customized gold-standard positive and negative sets of genes. The custom positive set included genes essential in at least 90% of cell lines in both the CERES Avana dataset (PMID:29083409) and the 10 lines included in Bertomeu et al. (PMID:29038160). The custom negative set included genes essential in zero cell lines from one of the two datasets and in <=10% of the other dataset.
Cells: HT-55 (Colorectal Cancer Cell Line)
Setup: Timecourse, 21 Days
Phenotype: cell proliferation
Library: Avana (CRISPRn, knockout, Cas9)
Format: Pool, negative selection
Genes scored: 17670
Analysis: CERES
Hit criterion: Score.2 (FDR) < 0.05
Study: Meyers RM (2017), PMID 29083409

Hits (1689):
POLR2L, RAN, PSMD7, EEF2, PSMB3, PHF5A, YRDC, TBC1D3C, GINS2, SMU1, PCNA, PSMA6, SNRPD1, SF3A1, SS18L2, YARS1, DONSON, CCT3, RPL37, SARS1, RUVBL1, MYC, ANKLE2, CDK1, PSMA3,
RPL11, VCP, CDC45, RNGTT, DBR1, POLR3A, CDC123, RPL23, EIF2S1, RPS20, RPS11, KPNB1, SNRNP200, SNRPB, COPB1, FAU, CHAF1B, RPL12, ATP6V1B2, PSMD14, ESPL1, KIF11, MASTL, LSM2, SNRPF,
TXNL4A, ETF1, POLR1C, KARS1, RPL4, CDCA8, SRSF2, PSMA1, PRPF19, RRM2, PSMB5, WDR82, SBDS, NCAPG, NARS1, FARSB, COPG1, NIP7, RFC2, LRR1, TUBGCP2, RPLP2, CDC27, RPL27, AIRIM,
POLR2A, POLR3H, UTP15, NEDD1, WEE1, RPL3, AARS1, RNPC3, RPL10A, POLR2J, SF3B4, TBC1D3H, DNAJC17, CDC5L, ANAPC11, PPWD1, RPL24, BRF2, EIF3A, HAUS1, LUC7L3, WDR43, TOP2A, RACK1, SPC24,
EIF3G, SNRPE, INTS11, TARS1, CDC16, NCBP2, UBL5, BUD31, DPAGT1, BUB3, GEMIN5, NEDD8, PSMB4, XAB2, SDE2, CDC7, CAPZB, RPA1, EIF3CL, COPA, GINS1, XRCC6, GPN2, PSMA5, PRPF8,
SRSF3, RPS13, EIF4A1, PUF60, SLC39A7, CDK7, MTREX, RRM1, SNRPD2, NSF, MAK16, CCT4, SNRPA1, SUPT6H, OSGEP, MIS18A, RCC1, POLE, ACTL6A, CDC20, PRC1, PSMA7, RPS6, DTL, QARS1,
RPLP0, ALG11, GUK1, BIRC5, HAUS5, RPL14, PFDN2, NUP85, RPS29, DDB1, POLR2C, CDC23, RBM22, RPS16, SNAPC3, RPL8, POLR2I, DDX49, EIF4A3, MED30, SAP30BP, HNRNPK, PRPF31, PMPCA, DHX37,
RPL19, PAFAH1B1, DHDDS, SFPQ, DTYMK, CCNA2, ORC6, PLK1, TRRAP, TSR1, RABGGTA, NUDT21, MCM7, RPAIN, SF1, POLR2B, RBM8A, SF3B5, TRAPPC3, DYNLRB1, EFTUD2, HSPA9, RPS9, POLR2E, MCM5,
THAP1, POLR3B, AURKB, CLNS1A, U2AF1, DUT, RPL7A, PRMT5, SNAPC5, TTC27, PSMA2, EIF1AD, ANAPC2, SF3A2, PRELID1, SNAPC1, RUVBL2, SF3B3, ATP6V1F, PDRG1, WDR75, UBTF, RPL9, TIMELESS, VPS25,
EIF3E, PRPF38A, UTP4, CTNNB1, RPL18, POLR3K, CNOT3, RPS24, INTS3, SRSF7, BUB1B, ZMAT2, ATP6V1A, EXOSC8, RPL32, POLE2, XPO1, CSNK2B, WBP11, MCM2, H3C15, RABGGTB, SPC25, URB1, SF3A3,
ELL, CARS1, PRPF6, LTO1, YARS2, COPB2, MTOR, TRNT1, CIAO3, DARS1, PELP1, EIF5, ZBTB11, GTF2B, CPSF1, DYNC1H1, IARS1, CLTC, RPA2, TRAPPC8, MTBP, ECT2, SNRPC, ATP6V0C, USP5,
FBL, PCBP2, ZPR1, EIF3I, TINF2, CDT1, CTCF, IK, ZMAT5, DHX8, RRP12, POLR2D, SSU72, TCP1, MED11, RPL35, CENPW, RACGAP1, EIF3M, HYOU1, PSMC3, POP5, CPSF4, RPP21, SEC13,
NAA50, DDX47, MMS22L, INTS9, PPP1R8, CRNKL1, COPS6, POLD3, BCL2L1, GGPS1, TRAPPC1, PPP1R10, PMPCB, MED8, PFDN6, CHEK1, CHD4, RPS15A, IRS2, POLR1A, ARL2, PDCD2, RFC3, ARCN1, SAE1,
RPL17, CHMP2A, NUS1, WDR18, RPS18, GINS3, SNU13, DAD1, MARS1, LSM7, ACTB, ALDOA, DDX54, NUP93, DDX56, KIF23, SCAP, UBE2M, XRN2, ELOB, TRMT112, PABPN1, PRIM1, UFD1, RPP40,
CENATAC, PSMG4, PSMB6, DDX55, HNRNPC, RBM25, SMC2, UTP20, RSL24D1, STX5, TXN, RPL37A, SMG1, EIF3D, LSM8, YKT6, MDN1, CHMP6, RPL13, IMP4, RNMT, SNW1, POLR3F, ZNHIT2, DCTN5,
ANAPC4, ATP6V0B, NOL10, TAF6, GSPT1, PWP2, RSL1D1, RPS8, ARIH1, GNL2, TANGO6, PSMA4, DHX15, EIF3B, SF3B2, HSPE1, EIF2B2, CFAP298, NOC3L, TUBG1, CWC22, SEC61A1, NACA, SBNO1, DDX41,
NDC80, CSE1L, PSMC5, TRAPPC4, CHMP5, WDR55, RPS19, PDCD11, GINS4, RPL7, NIFK, PSMD4, WARS1, WDR77, RPL27A, RPS25, SSRP1, ABCF1, GARS1, TONSL, THOC5, RRS1, MCM4, POLR2K, TMED7,
SRBD1, NVL, YJU2, ERH, NOL9, SRP54, GRPEL1, WDR5, PSMD6, H2BC11, TARDBP, GPN3, ARMC7, ATP6V1G1, SRSF1, PSMD1, INTS1, POLA2, CLP1, NUTF2, VPS41, CHAF1A, COPE, DDX42, CTPS1,
PPP6C, EIF2B3, TOMM22, DNM2, AFG2B, RPL26, RPA3, RAD21, RAE1, PMF1, PCBP1, PAXBP1, RIOK1, TBCB, HEATR1, ZNF207, RPS3A, FOXD4, FMC1-LUC7L2, RBM39, NOL6, BMS1, RPL31, PPP1R12A, NOB1,
USP36, TNPO3, SRSF11, GMPS, RPS17, PSMB2, DHX33, VHL, SPOUT1, RPL38, PRPF38B, SON, SNRNP25, CRCP, ALG2, PCF11, LSG1, PKMYT1, WNK1, DDX10, NUF2, RPN1, CENPK, HARS1, SF3B1,
NMD3, ISCU, SOD1, MIS18BP1, RPAP1, NOP56, RIOK2, THOC7, ROMO1, NCBP1, PTPN23, NPLOC4, TIMM10, IPO13, COPZ1, RPS27A, SMC4, EXOSC4, FNTB, SNRNP27, PGD, TPX2, ACTR2, PIK3C3, SUPT5H,
NCAPD3, ZNF830, SNRNP35, SYF2, UTP3, NOP16, INCENP, TICRR, CNIH4, MRPL21, SNRPG, SNRPD3, NUP133, PAK1IP1, VARS1, SLU7, CENPN, RPS12, COPS5, RPL5, NOTCH2NLA, THOC1, CCT5, THOC3, TOP3A,
PSMD13, NOC4L, JAZF1, INTS4, TSPYL5, HIRA, SRP14, RPS3, PSMD3, KRR1, GTF2H4, PSMD2, EPRS1, RPN2, NOP2, OR4F4, EXOSC6, PFN1, BYSL, RAD9A, RMP64, RBM14, RPS28, CIAO1, CDK4,
ATP2A2, PAM16, U2AF2, BUD23, RPL15, CMTR1, IPO7, CAP1, MED6, ATF4, NRBP1, TAF1C, NOP58, CPSF2, POLR2G, SAP18, SNRNP70, CCT2, NCAPH2, MED1, HINFP, WDR12, GPN1, UBA2, MAGOH,
HMGN2, PPP4C, GTF2A2, VIRMA, POLD1, UPF2, EIF4E, DDX24, NOP14, GTPBP4, CACTIN, NLE1, NRF1, NFS1, NAPA, BORA, NUP205, LYRM4, PPP1R2, DYNC1I2, CDK9, EIF6, FCF1, RPSA, ACTR8,
NELFB, UPF1, ADSL, TTI2, CFL1, RPL23A, MCM3AP, BRD4, DNAJC11, RPS14, NUP88, MRTO4, WDR1, DCTN6, TUBB8, GTF3A, ACO2, GTF2E1, HNRNPU, VMA22, HSPA5, SMC3, SEH1L, SASS6, ST20-MTHFS,
PPP1R11, MAD2L2, RANGAP1, BCLAF1, GBF1, ANKRD20A2P, MED17, COPS3, ELP1, CDC6, KRABD5, KRTAP5-7, TMA16, SRRM1, CUL1, NCKAP1, SCD, AHCTF1, MED22, AFG3L2, MVK, ECD, BRIX1, SART3, ABCE1,
ISY1, BRF1, HMGCS1, EIF5A, CCT8, GPS1, EIF4G1, VMP1, SETD1A, NXT1, RBBP8, NXF1, NUP43, MVD, SNAP23, XRCC3, CHCHD1, DNAJC9, SYMPK, NCAPG2, EIF3H, POLR1F, NOP9, CKAP5, ALG14,
RPL18A, PI4KA, ATP5F1E, PHB1, GRB2, RNF4, AQP7, PPAN, METTL16, WDR74, CIAO2B, SNAPC2, SMN2, H2BC13, RPS5, UFM1, RGPD6, CHORDC1, URI1, SHQ1, CYC1, RTCB, NOP10, MFAP1, TTC4,
RPL6, POTEG, IFITM3, SNIP1, SRP72, ESS2, PRMT1, NRDE2, CDC37, TUBB4B, MAT2A, POLR2F, ATP5F1B, INTS5, BOP1, PPP2CA, NUDC, KANSL3, RPF1, PSMG3, PSMC1, EXOSC2, RFC5, UBR4, MSTO1,
PES1, TPR, PCID2, DBF4, FEN1, SUPT16H, BRK1, PLA2G10, UBE2L3, BANP, IMP3, INS, TAF7, PTPA, SNF8, ZNF492, DENR, SENP6, NMT1, DHPS, CPSF3, RFT1, CCNH, RPLP1, ZNG1B,
SRSF6, EEF1A1, EIF2B1, NCAPD2, LETM1, CTNNBL1, CDIPT, EBNA1BP2, GOSR2, CTDP1, RPL36, HSPD1, TRIAP1, SRP68, SMG6, ELP5, DMAP1, ORC1, RBBP4, SMARCB1, AAMP, EXOSC10, NOP53, NFYC, AURKA,
DHX16, INTS7, UQCRH, SMNDC1, ANAPC5, CINP, FBXO5, ZNF559, MARS2, CMPK1, EFL1, TERF2, TUT1, FAM86B1, KAT8, RAD51D, PREB, ERMP1, MNAT1, RCL1, MPHOSPH10, HYPK, SCFD1, RTTN, TOMM20,
FDPS, PABPC1, PLRG1, PELO, KRI1, LONP1, YPEL5, TOMM40, HNRNPM, CYCS, POLR1B, EIF2B4, HAUS6, EEF1G, AHCY, RPP30, MCMBP, NAE1, GTF2F2, RPTOR, RPAP2, GGTLC2, IARS2, PLK4, METTL3,
MCM3, RPS2, ATP1A1, CEP192, SURF6, TBCA, H2BC4, CSTF1, LSM3, TMEM258, NAT10, TRAPPC11, PRELID3B, SACM1L, MED9, POLR1E, RRP7A, ANKRD49, DDX27, PDAP1, DCTN3, DDX18, TFRC, CHMP1A, NUP160,
NOL7, TICAM2, EEF1E1, ELP6, RBM48, HAUS3, METTL14, PHB2, EP400, NUDT4, TCF7L2, DIS3, SUPV3L1, COG3, OR1D2, AQR, RBM19, BANF1, MYBL2, DDOST, UBE2Z, STXBP3, MOCS3, GAPDH, NHLRC2,
VPS18, MLST8, KIN, ZNF217, ATP6V1E1, RAD51C, CHERP, EWSR1, PSMD12, MCM6, TGS1, MST1, TRAPPC5, TUBGCP4, H3C13, FASN, CHCHD4, HDAC3, ZBTB7A, EXOSC3, TLN1, ILF2, NDOR1, VPS33A, DSN1,
RBAK-RBAKDN, TBCC, COX7C, PPP1R15B, GSTT2B, DDX11, SDHD, MRPS21, SLC7A6OS, OSTC, PAF1, PPIE, POLR1H, NSA2, PHAX, CRIPTO, LSM6, PPP2R1A, VMA12, CIAPIN1, EIF3F, RPL17-C18orf32, MED18, SGF29, POLR2H,
PYM1, TUBGCP5, CENPT, NAA15, TAF5, MBTPS1, RRN3, VPS13D, ARPC4, KLF5, SPCS3, MAD2L1, MED26, PWP1, ALG1L1P, EEF2KMT, EEF1B2, WDR3, TFIP11, NOL12, TAMM41, PRPF3, TAF8, UBE2I, LCE1C,
729574, NHP2, RPE, PFDN4, VPS28, SPATA31A6, SYS1, PSMC6, HAUS4, SKP1, RPS23, RPP14, GJA3, GMPPB, NFYB, RBM28, ATP5ME, TUBB, WDR46, LSM4, EIF4B, DHX36, GOLGA6L1, PPP1R7, UBE2N,
MRPL33, ESF1, HMGCR, STX18, MRPL53, RICTOR, EXOSC5, RPS15, COPS4, CPSF6, PRKRA, NUP62, TTI1, KLC2, PSMB7, RAD51, KRTAP4-2, IPO11, RBM38, ICE1, PSMC2, SNAPC4, MRPS11, WDHD1, TIPIN,
PC, LARS1, NELFCD, POLD2, ZNG1C, NDUFB6, NPAT, NBPF3, PDE4DIP, EIF4G2, RUMY2, CCNL1, ANAPC1, TERF1, NDUFS5, YJU2B, COPS8, HSP90B1, WDR70, GNL3, RBM17, NAPG, MRPL10, URM1, AFG2A,
ATP5MF, EXOSC7, PSMD11, PRAMEF6, EAF1, CDK2, GRWD1, RRP15, LINC03124, VARS2, NUP107, TBCD, RAB10, ZNF574, NUCLEOLIN, DR1, FARSA, UTP18, RPL34, PSME1, GEMIN6, DNAJC8, CENPH, NUP214, MED4,
ZC3H18, NOM1, C19orf53, SPDL1, COG2, MRPL4, ERCC2, WDR24, NPIPA1, TOE1, THG1L, GTF2H1, MRPL45, FAM25G, NDUFAB1, NUCB1, CCDC174, ISG20L2, ZBTB17, GTF3C2, MED7, SNRNP48, MRPS23, ACTR10, DDX6,
OR1E2, PSD4, NCAPH, SEC61G, PCYT1A, HLA-C, SRFBP1, KRT10, OR1J1, SRPRA, CCND1, POLR3E, PPARGC1B, CENPA, TSEN2, SRSF10, TSEN54, CCNK, TIMM44, STRIP1, UBA3, ARGFX, U2SURP, CEP131, UBA5,
ACIN1, NUP155, ISCA2, MRPL43, PPIA, IFITM2, MRPL49, GTF2A1, UTP11, PSMG1, NOL11, CENPC, RBX1, ALG1, SNUPN, ATL2, RBBP5, ARF1, PTPN11, TCOF1, EXOSC1, AGAP6, GALP, C8orf33, MIS12,
SMG5, WBP1L, CHRNG, PPIL4, GTF3C6, RBBP6, SDC1, AP2M1, GCN1, DOLK, CLSPN, SMARCE1, ARPC3, SF3B6, TUBB1, MYO1H, CFLAR, STN1, PSMG2, NASP, TADA3, CDCA5, MRPL41, TELO2, SACK1C,
TTK, DDX23, CDC40, CDC42, USP8, OR5K2, NSMCE3, TOPBP1, CNN2, PPM1E, SGO1, SRP19, CSNK1A1, CCT6A, RPS27, NUP98, PTBP1, CDK11A, SPRTN, COX6C, RPS21, SART1, NUP153, TMED8, XRCC1,
RCC1L, FLII, RARS2, PGS1, SLC25A10, CFD, POLR3C, OIP5, SEC16A, SINHCAF, KMT2D, ZNF816-ZNF321P, CEP43, YEATS2, ATP5F1D, RPS19BP1, CAMLG, SDHC, ELP3, PSMB1, EIF2B5, MRPL27, HARS2, OVCA2, RPL36AL,
NELFA, E2F6, EDEM2, MRPL12, RPAP3, ZNF407, SRF, MRPL18, BCAR1, PRPF40A, TIMM23, HMGA1, SLC35B1, RNF14, MRPS31, RBMXL1, RBM42, TP53RK, ARGLU1, LRRC37A3, ELAC2, CDC42SE1, DNAAF10, TSG101, RPF2,
GTF3C1, FTSJ3, MAX, POLR3D, SP2, TTC1, TUBA1C, MRPL57, MRGBP, GEMIN4, RAB22A, CXXC1, GTF2H2C, RNPS1, NOLC1, SRCAP, HAMP, UBAP1, SAMD4B, MYBBP1A, SOX9, NDUFB2, TARS2, ACACA, UROD,
GNB1L, CCDC86, CRAMP1, STRAP, BDP1, RNF40, NFRKB, CTSZ, GRK2, DHFR, GOLGA6A, LAMTOR4, H2BC6, RFC4, STIL, CHRND, MTPAP, MRPL39, NDUFA2, TRPV3, PPA1, KIF14, COQ4, MRPS16, TSFM,
MED10, IGF1R, UBE2H, DDX19A, TFAP4, MED28, TUBGCP3, SEM1, WDR7, FARS2, NOL8, VPS35, COP1, HSBP1, TEDC1, NDUFB8, GFER, ACLY, ARRB1, KTI12, EXOSC9, CNOT9, EXOC3, SPDYE2, MMS19,
H2AC13, FIP1L1, CWF19L2, DCLRE1B, AARS2, UQCC1, AGAP5, MED19, NAA20, MRPL32, RPL41, BOLA2, GSDMA, XPO5, AP2S1, XRCC5, CEBPZ, DPF2, PPIH, TUBB3, ZNF676, PRPF4, ADAT2, SQLE, UQCRC2,
MYH9, DDX51, ZC3H8, TADA1, TMED2, SUGP1, GRHL2, TFAM, ZNF254, MEPCE, CCDC59, RRP1, EPN3, ZNF692, SFSWAP, POP1, DPH3, OR2T3, GOLGA8K, URB2, LINC02875, TUBGCP6, MRPL16, TFDP1, ABHD11,
SLC4A5, SPTLC1, TMSB10, STRN, FBXW11, COASY, CUL7, IQGAP1, ACTR6, USP7, RAC1, PDCD6, MARK2, SLC7A5, FAM120A2P, POGZ, TBL3, MRPS10, RPL7L1, UQCRFS1, ADSS2, HNRNPH1, UBE2D3, VPS4B, MKRN1,
INTS14, PDPK1, EPOP, FGG, PPP1CB, OGFR, ZNF335, GET1, GLE1, POU5F1B, MT2A, BCAS2, DHX9, PPIL2, FPGT-TNNI3K, MRPL14, MRPL34, KRT17, NKAPD1, PSMD8, KCMF1, NUBP1, YEATS4, PNPT1, CNOT1,
LCN8, PIK3CA, RNF20, COX15, OTOP1, CCDC78, TMEM184A, ZBTB35, CSTF3, SCAND1, BUB1, TXNL4B, MRPS5, ELP2, ALYREF, RCOR1, OR7A17, UCHL5, HSF1, ITGB7, ASB4, STX4, RXRA, HEMK2, ILF3,
GTF2E2, MRPS7, NOS1AP, RPL22L1, MRPL15, INTS2, TUSC3, NDUFB9, TM7SF2, ZCWPW2, MRPL55, NDUFB3, MTRNR2L8, TIMM13, UBR5, PMM2, USPL1, H3-3A, CHMP4B, TEDC2, LST1, UBC, VPS51, FGF10, HNRNPCL1,
PRKRIP1, ZFP69B, EXOC7, MRPS22, AK6, LAMTOR2, ASF1B, CDC25A, IPO9, SPAG4, AHCYL1, CUL2, PRRC2A, PLAGL2, ILK, DPY19L2, LTV1, CMIP, DLG1, UBXN4, LGALS9B, TRIM49C, SKA3, ZMYND8, GYS1,
ANAPC13, AQP12B, ABT1, WDR25, ATR, DDX20, DHODH, RAD17, LYPD2, MRPS34, ZBTB7B, MYB, CFDP1, TUBD1, TAF6L, DNM1L, PPP4R2, BTBD9, NCOA6, EXOC4, DDX21, ATP1B3, ASB6, HJURP, RARS1,
POT1, CNBD2, SUMO2, FBLIM1, ANKRD36, TRMT5, HGS, WTAP, RPS7, ZNF468, CDAN1, ATP5F1C, BRCA1, LCN10, ARMC6, SRPRB, TIGD1, GOLGA6L10, NUDCD3, KRTAP5-9, CRKL, SYT1, DET1, WDR48, MAU2,
DPPA2, DPM2, AKIRIN2, DNAJA1, CIT, NDUFS2, RPUSD4, SLC25A3, MINDY2, RNF123, FAM32A, NDUFAF3, KLHL11, EFR3A, BBLN, PSMC4, ADRM1, RTF2, ETFB, KIF18A, TPT1, PGAM1, H2AZ1, COA7, MED24,
DNTTIP2, ELOA3BP, PPY, ERVW-1, SRP9, UBE2O, GGT6, HAUS8, UBQLN4, KRT18, YAE1, DRG1, H2AC20, H2AX, RHOQ, OR11H1, MED21, STAT5A, ZACN, NBPF15, RRAGA, ZNF442, MOG, PROCA1, ATIC,
STIMATE-MUSTN1, PHF12, LCN6, CR1L, HAX1, NFKBIE, GLTPD2, FOXD4L6, METTL1, EIF3L, KBTBD2, TPP2, SPCS2, ANKRD18A, TEN1, CLPS, BRAF, TRAIP, RNASEK, THAP11, MAEA, NDUFB4, MANF, NPEPPS, H2AC4,
CYS1, CYFIP1, RMI1, H2BC14, IFT70A, ZWINT, TAF10, USP37, SATB2, ZFP90, GNAS, MYADM, ZFC3H1, CDC73, GPR61, ZNF382, METAP2, HAPLN2, ATP6V1D, PFDN1, SAMM50, NOPCHAP1, ZNF317, NSL1, NUBP2,
HSCB, COG1, YY1, SIVA1, TBCE, PPRC1, MRPL9, NBAS, KAT5, TSC22D2, ORC3, PARS2, MYLK2, UPF3A, TNNT2, NOC2L, NDE1, MEAF6, TM2D3, SLC39A5, STON1-GTF2A1L, HSPE1-MOB4, BRPF1, KATNB1, CTBP2,
ZNHIT3, RSRC2, TTLL11, HDAC4, RPL30, DPP7, H2AC12, ALDH18A1, PARP10, VEZT, LSM12, CYP2A13, NAA25, TEX10
